Gene list: CRCGN014_HEPG2_3H:D17
Species: Homo sapiens
Database: Harmonizome dataset Carcinogenome Chemical Perturbation Carcinogenicity Signatures
Description: (s)-cyano(3-phenoxyphenyl)methyl (1r,3r)-3-(2,2-dibromovinyl)-2,2-dimethylcyclopropanecarboxylate 20.15 um perturbation at 3 h in HEPG2 (Carcinogenome)
Set type: small molecule perturbation
Association: gene-small molecule perturbation associations by differential expression of gene following small molecule perturbation
Measurement: gene expression by L1000 assay

Increased expression (26):
- MAP7 (microtubule associated protein 7)
- UBQLN2 (ubiquilin 2)
- MAMLD1 (mastermind like domain containing 1)
- NR3C1 (nuclear receptor subfamily 3 group C member 1)
- PLCB3 (phospholipase C beta 3)
- CCL2 (C-C motif chemokine ligand 2)
- PRKCH (protein kinase C eta)
- STAP2 (signal transducing adaptor family member 2)
- STK10 (serine/threonine kinase 10)
- EPHB2 (EPH receptor B2)
- CRK (CRK proto-oncogene, adaptor protein)
- KIF14 (kinesin family member 14)
- PLSCR1 (phospholipid scramblase 1)
- CGRRF1 (cell growth regulator with ring finger domain 1)
- SOCS2 (suppressor of cytokine signaling 2)
- BZW2 (basic leucine zipper and W2 domains 2)
- TIAM1 (TIAM Rac1 associated GEF 1)
- PTK2 (protein tyrosine kinase 2)
- SNX7 (sorting nexin 7)
- GPER1 (G protein-coupled estrogen receptor 1)
- HYOU1 (hypoxia up-regulated 1)
- TBP (TATA-box binding protein)
- CEP57 (centrosomal protein 57)
- NABP2 (nucleic acid binding protein 2)
- ENTPD7 (ectonucleoside triphosphate diphosphohydrolase 7)
- RBKS (ribokinase)

Decreased expression (28):
OXA1L, DNAJA3, LDHD, IARS2, EIF5, CCNB2, TLCD3A, GNAS, FBXL12, NVL, ZNF586, ADIPOR2, CDC25B, CCNB1, TRAPPC6A, NDUFS1, MPHOSPH6, SUPV3L1, IDH1, PARP2, METTL17, EGF, MAPK6, HSD17B2, PTGFR,
ARL4D, ATP6V0C, STARD7
